# Fasudil 3547 mouse GSE25829 sample 3276

Organism: Mus musculus
Source: Enrichr library Drug Perturbations from GEO
Set type: genes differentially expressed after treatment with a drug or compound
Resource: http://www.ncbi.nlm.nih.gov/geo/

Up-regulated or higher (202):
1810055G02Rik, Abhd2, Adm, Adprm, Aebp2, Afap1, Ago2, Aldh1a1, Aldh1a7, Amd2, Angpt2, Arrdc4, Artn, Asb6, BC100451, Bcl2l1, Blcap, Bmp4, Brix1, C1ql3, Cbr3, Ccdc86, Ccnt1, Cdkn1a, Cdr2,
Cebpb, Celf1, Cilk1, Cited2, Clcc1, Cobll1, Cpeb2, Cxcl1, Cxcl15, Dazap1, Ddit4l, Ddx24, Diras2, Dot1l, Dusp4, Ears2, Egfr, Eid3, Eif4ebp1, Esm1, Etaa1, Eva1c, F13a1, Fam180a, Fam20b,
Fastkd5, Fbxl18, Fjx1, Flrt3, Foxc1, Fzd7, Gadd45a, Gclm, Gdf15, Gna13, Gnl3, Gp5, Grwd1, Gspt2, Gtf3c3, Gtf3c4, Gtpbp4, Gtse1, H2ac6, H2aj, H3c1, Hmga1, Hmox1, Hnrnpf, Hspa4,
Ier3, Imp3, Irf2bpl, Irx3, Kansl2, Kirrel1, Klhl15, Knop1, Kti12, Lifr, Lipa, Lpar6, Lrig1, Lrrfip1, Lrrn3, Lsg1, Luc7l, Maff, Mak16, Map1s, Mapk1ip1l, Mau2, Mgp, Mical3, Mmp3,
Mrps18b, Mrps30, Mtmr9, Mtss1, Naa25, Nat8, Nfe2l2, Nfyb, Nifk, Noazfp, Nob1, Noc3l, Nog, Nop56, Nopchap1, Npvf, Nrg1, Nscme3l, Nudcd2, Osgin1, P2ry1, Pa2g4, Parp9, Pcdh17, Pde10a,
Pde12, Pdgfa, Phlda1, Phlda3, Pik3r1, Pinx1, Pithd1, Pkn2, Ppp2r2d, Prr3, Prrc1, Psmd5, Ptpn14, Rab11fip5, Rbm12, Rbm14, Rbm15, Rbm4, Rbms1, Rhod, Rnu6, Rprm, Rps6ka3, Rragd, Rrp12,
Rrp15, Rrp1b, Rxylt1, Samd8, Scaf1, Sec22c, Senp3, Setd7, Wbp4, Slc19a2, Slc1a2, Slc25a44, Slc30a1, Slc35e4, Slc7a11, Slco3a1, Smurf1, Snora65, Socs2, Socs4, Socs7, Srgap3, Stk11, Stk40, Sucnr1,
Susd6, Swap70, Tbc1d10a, Tgif1, Thumpd3, Tmem115, Tmem63b, Tnfrsf11b, Tnfrsf1a, Trib2, Trmt61a, Tsc1, Tsr1, Ttr, Txnrd1, Ugcg, Usp14, Usp19, Utp4, Vldlr, Wdfy1, Wdr74, Whamm, Xpa, Zfp207,
Zfp654, Zmat3

Down-regulated or lower (398):
1700088E04Rik, 1810009A15Rik, Aamdc, Abcb1b, Abcc12, Abi3, Acd, Acot11, Acot13, Acy1, Adcy8, Adgra1, Adgrb3, Adgre1, Adra2a, Adss1, Ak5, Akap14, Aldh3b1, Alox5ap, Amer2, Anapc5, Antxr1, Ap3m2, Apobec1,
Apobr, Aqp4, Araf, Arap3, Arhgdib, Arhgef19, Arhgef4, Arl11, Atf6b, Atp2a2, Axl, B9d2, Babam1, Bbs9, Bcas3, Bdh2, Bmerb1, Btk, C1qb, C1qc, C2cd3, Capg, Capn1, Casp7, Cavin3,
Cc2d2a, Ccdc190, Ccdc39, Ccl12, Ccl3, Ccl4, Ccn5, Cd52, Cd53, Cd82, Cd84, Cdk5, Cdk5rap3, Cenpb, Cep41, Cfap263, Cfap52, Ch25h, Chst1, Churc1, Cimap3, Cldn2, Cmpk2, Cmtm3, Cmtm5,
Cnpy2, Coa3, Col16a1, Col26a1, Cope, Coro1a, Coxfa4l3, Crygs, Cryl1, Cryzl1, Csdc2, Csrp2, Cstf2, Ctnnd2, Cutc, Cx3cr1, Cyp2j9, Cyp4f13, Cyp4f18, Dbp, Dcp1b, Ddx25, Decr2, Dgkg, Dhrs1,
Dhrs7b, Dhrsx, Diablo, Diras1, Dnai4, Dnajb13, Dnajb2, Dnali1, Dok3, Drp2, Dpysl4, Dpysl5, Drc3, Dusp23, Dym, Dynlrb2, Dynlt2b, Ebp, Ednra, Eef1akmt1, Eif2s3y, Emp3, Enkur, Ephb2, Etfb,
Evi2a, Fabp3, Fam107a, Fam114a1, Fam117a, Fam229b, Fbxo16, Fbxo36, Fbxo6, Fcer1g, Fcgr3, Fcgr4, Fcrl2, Flt1, Fxyd5, Gal3st1, Galk1, Galnt11, Gamt, Ganc, Garnl3, Gata2, Gba1, Glb1, Gldn,
Gmppa, Gmpr2, Golim4, Grhpr, Gstt3, Gstz1, Haghl, Hdac6, Hdlbp, Hebp1, Hdc, Hint2, Hmgn2, Hspa1a, Hspa2, Hspb1, Hspb6, Ift122, Ift140, Ift172, Ift27, Ift43, Igsf9, Il11ra1, Il18,
Ints1, Ints3, Iqce, Iqgap2, Itgb3bp, Itgb4, Itpr1, Jakmip1, Kank4, Kazn, Kcnab2, Kcnb1, Klhl6, Kndc1, Krcc1, Lage3, Laptm5, Ldb2, Lims2, Llgl2, Lman2l, Lmod1, Lrba, Lsp1, Ly86,
Lynx1, Lyplal1, Lyz1, Lyz2, Maged2, Map2k2, Mdga2, Mdh1b, Med16, Mif4gd, Miga1, Mknk1, Mlf1, Mmd2, Mmp14, Mns1, Morn5, Mpv17, Mrpl17, Mrpl24, Mrpl54, Ms4a6d, Ms4a7, Msrb1, Msrb2,
Mvb12a, Mvb12b, Myl4, Myo1f, Myo7a, Naa10, Naprt, Nat14, Nav1, Ncf4, Nckap1l, Nectin2, Nek11, Nek5, Nisch, Nme5, Nphp4, Npr2, Nrep, Nsdhl, Nsun4, Ntpcr, Nudt18, Nup210, Nupr1,
Oma1, P2ry13, P2ry6, Pacrg, Paqr7, Parp14, Parp3, Pbp2, Pcyt1b, Pde1b, Pde6d, Pdlim2, Pdlim4, Pdlim7, Pdzrn3, Per2, Pgls, Pgm2, Pigp, Pih1d1, Pitpna, Plec, Plek, Plekha4, Plin3,
Plin4, Pmvk, Pold4, Poldip2, Ppp1r1a, Ppp2r2b, Prepl, Prkcb, Prr13, Psd2, Ptges3l, Pxmp2, Rab15, Rab27a, Rab3d, Rab6b, Rasgrp3, Rbl1, Rbms3, Rcan1, Rdh5, Rec8, Renbp, Rfc2, Rftn2,
Rfx2, Rfx4, Rgs10, Rhoj, Riiad1, Rassf4, Ripply1, Rnft2, Rras, Samd14, Satb1, Scg2, Selenbp1, Serhl, Spp1, Shd, Shfl, Sirt5, Slamf9, Slc12a8, Slc15a3, Slc25a10, Slc2a6, Slc38a3, Slc46a1,
Slc46a3, Slc6a17, Lat2, Slc8a1, Slco2b1, Slit2, Smarca2, Smoc1, Smpdl3b, Snf8, Sntg2, Snx6, Sort1, Spag6, Spata24, Srf, Srsf3, Ssu72, St3gal5, St6galnac2, Stk36, Stxbp4, Suds3, Svop, Taf9b,
Tagln3, Tbc1d5, Tceal3, Tceal5, Tceal6, Tdrkh, Tekt1, Tenm4, Tgfbi, Timp1, Tlcd1, Tmem198b, Tmem205, Tmem254, Tmem42, Tmem86a, Tmie, Tmod2, Tnc, Lcp1, Traf1, Trem2, Trp53inp2, Ttc8, Txnrd2,
Tyrobp, Uap1l1, Uba7, Ubxn6, Unc13b, Uqcc2, Usp20, Uxt, Vamp5, Vav1, Vgf, Vstm4, Vti1a, Washc3, Wfdc17, Wnk2, Wnt7a, Wwp2, Xpr1, Yif1a, Zer1, Zmym3, Zranb3

Study: GSE25829
